Organism: Homo sapiens
Source: Enrichr library LINCS L1000 Chem Pert
Set type: genes differentially expressed after treatment with a drug or compound
Resource: https://clue.io/

Up-regulated or higher (5):
- ATG3 (autophagy related 3)
- AURKA (aurora kinase A)
- FTH1P5 (ferritin heavy chain 1 pseudogene 5)
- NISCH (nischarin)
- TBPL1 (TATA-box binding protein like 1)

Down-regulated or lower (17):
DPF2 BCKDK TANC2 WWOX NAXD AP3S2 DTX2 STUB1 HUS1 ATN1 NOTCH1 BECN1 ARL4C TALDO1 CTRB2 RADX DSG2

Gene set: CPC014 VCAP 6H-BRD-K88551539-10.0
